Bufexamac
Homo sapiens, Enrichr library LINCS L1000 Chem Pert Consensus Sigs

Set type: genes differentially expressed after treatment with a drug or compound
Resource: https://maayanlab.cloud/sigcom-lincs/#/Download

Up-regulated or higher (250):
IRF9 PPP1R3C P4HA1 LXN MARCKSL1 RNF128 HAMP HMGN1 LY86 GCLM LRP4 FCGBP GPX2 GPX3 RNASET2 MX1 TRIM22 TRIM38 YME1L1 HMGN3 ITGB2 CDC123 FADS2 PCSK1N GLRX
CALCA HCLS1 SP110 KDM5D ZHX2 PSAP AKR1C3 TCEAL2 TMEM255A CTNND1 ST6GALNAC2 UCHL1 MX2 ZC3HAV1 PARD3 SEMA4C DYNLT1 EFNB2 SASH1 TBC1D9 RPS4Y1 PFDN4 ADGRG2 PRKD1 TOX3
CANT1 CD200 SALL1 NCAM1 TLR4 FABP6 ARMCX2 SLC17A6 BLNK PLEK GSTA4 SRPX AKR1C2 FGFR1 ACAT2 IDH1 S100A10 BEX4 ARPC1B PLVAP CD99 STK17A MATN2 REEP1 ZFP36L1
PCP4 SH3BGRL PLEKHB1 MDFIC SIDT1 STAM ZMAT3 ERBB2 NEDD9 LTB SFTPB SEMA3C HSPA14 MSRB2 CTSH PFKP AKR1B1 ZNF217 DDX3Y BEX1 ATP5F1C PFKFB3 PIK3C2B NAP1L2 PTGER4
HMG20B NEBL CYP3A5 IFI44L IL11RA AGRN TNS3 SC5D CRYBG1 ADAM10 TRIP6 IFI6 UCP2 TYR RIPK4 LPXN ALDH2 SYT17 CAP2 PHACTR2 ARMCX1 SEPHS1 BBX TSPYL5 UBQLN2
CRK IFI44 FLRT3 EIF1AY CUL2 GM2A SCUBE2 DHTKD1 EDNRB LAPTM5 AK4 HBP1 USP18 CORO1A IDI1 ZNF91 RIPOR2 GDI2 ITGB1 PKM CYP4B1 HLA-F ORAI3 CSRP2 KIF1A
MICAL1 BCL2A1 PEG10 FAM13A PLIN2 MAF S100A11 ACKR3 IRF8 HLA-B MPPED2 KRT19 ADGRG6 BDH2 SPARC NQO1 DIPK1A KDM5B FHL1 CX3CR1 KCNJ16 EPS8 KCTD12 PFN2 NRCAM
AMPH AKR1B10 FHOD3 WASL HLA-C VIM TRAPPC3 LBH COL4A3 PTN PAX8 HPGD ENPP1 CD36 PCYOX1 PROM1 DBI SCAF11 MAGEH1 CDH1 LYPD1 FRMD4A AUTS2 SNX7 RGS1
SLC67A1 CAP1 CD93 KCNN2 MPDZ BCHE SORL1 SUCLG2 SHB CLDN3 FABP7 ALCAM TFPI LSM5 RAP2A LYZ FUT8 TTC39A EYA1 SALL2 GNAS BHLHE41 TPBG ANXA2 SPOCK2
RPP38 PTER FOXF1 SOX11 KIF5B MLLT11 NR3C1 MSMO1 LPCAT1 PPP2R3A MAGED1 PRPF18 ADH5 BHMT2 POU2AF1 CCNG1 RBKS CCR7 ASCL1 ARG2 EZR SLC1A1 TUBB2B PLAC8 LY96

Down-regulated or lower (245):
ADCY1, ADD3, AEBP1, AGTR1, ALDH1A1, ALDH1A3, ANAPC5, ANO1, APLNR, APLP1, AQP3, AREG, ASPN, ASS1, ATF3, ATF4, ATP2A2, BEGAIN, BGN, BTBD3, C1R, C1S, C3, CALD1, CAMKK2,
CAV1, CBLC, CCN2, CCN5, CCP110, CD163, CDC25B, CDC45, CDC7, CDH11, CFB, CHAC1, CHEK2, CHPT1, CLEC5A, CLIC4, COL10A1, COL15A1, COL5A2, COL6A3, COMP, CPB1, CPM, CRISP3, CRISPLD2,
CRYM, CSRP1, CTSV, CXCL12, CXCL8, CYP1B1, DDX39A, DEPP1, DEPTOR, DKC1, DKK1, DLK1, DNAJC12, DOCK4, DSG3, E2F2, EFNA1, EIF1AX, EREG, ERG, ESF1, F13A1, F3, FABP5, FAP,
FASTKD5, FBLN5, FGFR3, FOXL2, FST, GABRP, GAS6, GFAP, GINS1, GLUL, GPR88, GREB1, GRIA2, HLA-DMA, HOXC6, HSD11B2, HSPA2, IFITM1, IFITM2, IFITM3, IGFBP4, IGLL1, IKZF1, IL17RB, IL32,
INHBA, IRAK1, ISLR, ITGB1BP1, ITPK1, KANK2, KLF10, KLK10, KLK11, KNTC1, KRT14, KRT17, KRT23, KRT5, KRT6A, KRT6B, KRT81, LCN2, LIMS1, LMO4, LRIG1, LRRC59, MAGEB2, MAP7, MCOLN1,
MCTP2, MED13L, MEIS1, MGLL, MICAL2, MMD, MMP13, MMP3, MRPS16, MT1E, MT1G, MT1H, MT1HL1, MT1M, MT1X, MUC16, MYO5C, MYRF, NAMPT, NEK3, NINJ2, NME1, NNMT, NOP56, NPY,
NPY1R, NRGN, NTRK2, NUP62, NUP85, ODC1, P2RX5, PAEP, PALLD, PALMD, PCDH9, PCNA, PCSK1, PDZD2, PDZK1IP1, PENK, PER2, PITX1, PKP1, PLAT, PLAU, PLS3, PMEPA1, POLE, POLR1D,
POLR2I, PREB, PRIM1, PRPS2, PSTPIP2, PTGES, RAB40B, RAD51AP1, RASSF1, RELB, REXO2, RHOBTB3, RNASE1, RPL10, RRM2, S100A2, S100P, SAMD4A, SAT1, SECTM1, SERPINB2, SERPINB7, SFRP1, SFRP4, SHC1,
SIRT3, SKP1, SLC1A3, SLC30A1, SLC35B1, SLC39A14, SLC39A8, SLC7A1, SLCO3A1, SLCO4A1, SLPI, SMC1A, SMOX, SNAI2, SOD2, SPARCL1, SPRR1B, SPRR3, SRPX2, STC2, STMN4, SUV39H1, TAGLN, TCF4, TCIM,
TFR2, TGFBI, THBS1, THBS4, THY1, TIMELESS, TMEM230, TNNT1, TRH, TSPAN3, TSPAN4, TSPAN7, VPS16, WASF3, WT1, XPNPEP1, XYLT1, ZBTB16, ZMYM2, ZNF532
